GPR132
Homo sapiens, Harmonizome dataset LINCS L1000 CMAP CRISPR Knockout Consensus Signatures

G protein-coupled receptor 132. This gene encodes a member of the guanine nucleotide-binding protein (G protein)-coupled receptor (GPCR) superfamily. The receptors are seven-pass transmembrane proteins that respond to extracellular cues and activate intracellular signal transduction pathways. This protein was reported to be a receptor for lysophosphatidylcholine action, but PubMedID: 15653487 retracts this finding and instead suggests this protein to be an effector of lysophosphatidylcholine action. This protein may have proton-sensing activity and may be a receptor for oxidized free fatty acids. Alternative splicing results in multiple transcript variants. [provided by RefSeq, Jul 2013] (NCBI Entrez Gene Database, 29933)

Link: https://ncbi.nlm.nih.gov/gene/29933
Set type: gene perturbation
Association: gene-gene associations by differential expression of gene A following perturbation of gene B
Measurement: gene expression by L1000 assay

Increased expression (250):
PAN2 CAPN3 SERPINA1 ARID4A PEG3 MATN2 CD200 SCGB2A1 LGALS13 STXBP2 TMEM45A DLK1 IFI27 GCH1 PEG10 BST2 CEACAM1 ROBO1 ST3GAL6 STK10 TXLNA WT1 PITX3 TNFSF10 ERAP2
LGALS3BP PLP1 MNDA SLC6A14 TCEAL2 THBS1 XIC WFDC2 EGR3 FOSB TFF1 CD93 CRABP1 F3 GREB1 BPHL FZD10 TUBB2B IFIT1 IKBKE HSPA1A ESR1 NSG1 DMD GPM6B
ADGRG2 CALML5 PODXL HAL ARG1 GUCY2C BCL2A1 ACKR3 NR4A2 PLAT LYST ADGRL2 CHD7 MARCKS CTSG NPIPB3 TCN1 PADI2 MPPED2 FCN1 SLC2A3 DYSF ZNF721 NAV2 ALB
KRT23 DIAPH2 MEIS2 ISG15 COL15A1 NID1 AZU1 DCT PMEL RCAN1 ELANE IFI16 NHS IFI44L ADAT1 MYO1C SOX17 CD36 PAH SVIL CAMTA1 PLEKHB1 BEX1 RNF128 TAC1
DHRS2 MS4A3 REV3L COCH SERPINA5 PRTN3 TRAF3IP2 HSPG2 PER3 PDZK1IP1 LAPTM4B SEMA3B GOLGA8A ITGAM IL1RAP F2R ID4 AK4 ALOX5AP TGFBR3 LBH ATP5MC2 CRABP2 KLK8 LYPD1
THBS4 BCHE CITED2 CDH2 SMC1A SORBS1 MXRA5 PKD1P1 LPAR6 RIN3 LSM5 TSPAN7 ASS1 CST1 MX2 MCM2 TYRP1 FOSL2 ABAT F2RL1 ZMYND8 RGS4 TRIB2 APOA1 AKAP12
IL6ST CNPY2 PTGES3 HNRNPA1 TM4SF1 MEG3 CCL20 RBBP7 SERPINB1 NVL PDHX FABP4 PIEZO2 RETN MAGED2 CTSV HOXA5 PGLYRP1 MYLIP PECR PRAME ABLIM1 PALMD TMEM255A MRPL33
LCP2 ENPP1 ARHGAP15 PLK2 ATXN1 TDRD7 AOPEP ABCG2 NCAM1 UBA7 KIF5C RUNX1T1 GPC3 MPHOSPH8 NPIPA1 RNF38 MARCHF3 CLEC11A MTARC1 SCN3A GPSM3 ANK2 JARID2 HBEGF LCP1
AFP NEDD9 S100A12 HERC5 FRMD4A AP1S2 THBD TMOD1 GYPC L1CAM ACTA2 CXCL8 TADA2A RSL1D1 SCGB1D2 CA6 KLK6 THBS2 KLF11 RNPS1 RASA4 PYCARD S100B MMP8 LY6D
CYP4F3 SERINC5 HPD FYB1 IFIT3 MERTK ISG20 DEFA4 ZC3HAV1 PRRG4 CANX NAP1L1 MUC16 LONP2 CSF3R PKP2 AGT RNASET2 OXTR TEX10 SRRM1 BCL11B EDNRB HTR2B ESYT1

Decreased expression (250):
SSBP2, MAP7, EIF1AY, HOPX, HERPUD1, CLU, BLNK, FGFR3, TSPAN4, FUCA1, KDM5D, CYP1B1, RRAGA, SERPING1, HMGCS1, ALCAM, RPS4Y1, PPP1R3C, AKR1C3, TGFBI, ID1, SPINK2, PLXNB2, SLC1A3, CD9,
CASP2, MET, CXCL9, SEL1L3, WDR7, ANGPT1, BNIP3, ELN, GLUL, DEPP1, PAPSS1, MZB1, CFH, NUDT9, TXNIP, SDC2, POLR2L, CHAC1, TPD52, BLVRB, RAB40B, LPAR1, IL1R1, TMEM158, MBOAT7,
SRC, H1-2, CD320, RNASE1, ERBB2, ADO, TPM2, AQP3, CTBP2, SOX9, MS4A1, PLA2G7, POU2AF1, PTK2, HCRT, BANK1, GSTP1, VTCN1, FASN, DDX3Y, MT1E, ADARB1, PDCD6, CP, EHD2,
AQP4, BAD, PRKD3, CCDC92, MRPL12, CSRP3, SLC17A7, RAB13, DSE, FAM30A, STK39, TAX1BP3, LPCAT1, TMEM70, XYLT1, SHB, DSTN, TSPAN13, PRR15L, ABCC4, STAT3, SDHAP1, GCAT, SKP2, EHHADH,
TSEN34, UPK1B, CTSZ, SLC12A7, PERP, ALDH2, RAB25, HMG20B, TES, MIOS, SERPINE2, KRT19, SCGB1A1, CD151, ARHGAP22, IPO13, IGFBP6, HMGCS2, CDK2AP1, MALL, BCAT2, PEA15, CHST2, SDHA, ERCC4,
ABCA2, ST6GAL1, ANPEP, FTH1, HTRA2, CTSK, CD84, CTNND1, FCER1A, BCL2L1, NUP85, CLIC3, HS3ST2, MCUB, RAB20, MT1M, SMYD3, TBC1D16, MPST, BPGM, CD38, P2RX5, NPRL2, BASP1, CCL18,
HOXB2, CBFA2T3, MAP3K5, TCF3, CRYM, SPOCK1, CBX6, NUDT11, CBS, MRPS30, SIRT3, RAMP1, SFTPC, NIT1, FOXD1, IMPA2, MTCL1, ZNF22, TRAPPC4, ACP2, P4HTM, NNMT, NXN, TMT1A, PCCA,
MTMR1, H2AC25, SLC6A6, RUBCN, CLCN3, ASMTL, CYP27B1, ZNF395, TIMM22, FKBP11, NBPF10, VKORC1, LMO3, NR2F1, MFHAS1, PCCB, BIK, MAGEB2, CHKB, ANXA4, CCL19, TMSB15A, NARF, ITGBL1, JCHAIN,
RUVBL2, XPO7, GPSM2, MSMB, FXYD2, RAC3, TGM2, PEX11B, IRF6, IQSEC1, CPB1, TENT4A, CYBRD1, GPRC5A, MDFIC, COPS7A, PPP3CA, SLC39A1, IGLL1, SCRG1, RHOH, ZBTB16, NOTCH2, CRIP2, SLC14A1,
CSK, EPS8L2, TMPRSS2, MRC2, LAT2, CXCR4, ADAM9, IQCE, REXO2, RXRA, SORD, FBXL14, PNKP, IDH2, MGLL, FDPS, CEBPA, MRPS16, CCNG2, CCL15, MT1F, DRAM1, PIN1, TNFRSF1A, GAS6
